KCNA4
Homo sapiens, Harmonizome dataset LINCS L1000 CMAP CRISPR Knockout Consensus Signatures

potassium channel, voltage gated shaker related subfamily A, member 4. Potassium channels represent the most complex class of voltage-gated ion channels from both functional and structural standpoints. Their diverse functions include regulating neurotransmitter release, heart rate, insulin secretion, neuronal excitability, epithelial electrolyte transport, smooth muscle contraction, and cell volume. Four sequence-related potassium channel genes - shaker, shaw, shab, and shal - have been identified in Drosophila, and each has been shown to have human homolog(s). This gene encodes a member of the potassium channel, voltage-gated, shaker-related subfamily. This member contains six membrane-spanning domains with a shaker-type repeat in the fourth segment. It belongs to the A-type potassium current class, the members of which may be important in the regulation of the fast repolarizing phase of action potentials in heart and thus may influence the duration of cardiac action potential.[provided by RefSeq, Mar 2011] (NCBI Entrez Gene Database, 3739)

Link: https://ncbi.nlm.nih.gov/gene/3739
Set type: gene perturbation
Association: gene-gene associations by differential expression of gene A following perturbation of gene B
Measurement: gene expression by L1000 assay

Increased expression (250):
COQ8A, SCGB2A2, CLU, FABP4, XIC, APOD, COL11A1, MFAP5, MT1X, NUSAP1, AREG, CRYAB, GNAS, VTCN1, IFI6, ABHD6, DEPP1, COMP, SCGB1D2, NNMT, MT1E, SFRP1, KRT19, LTF, KRT14,
KRT7, INHBA, MMP7, MAP7, IRS2, HLA-B, CADM1, THBS2, TIMP3, ADI1, RRAGD, TNFAIP6, POLR2D, STC2, AZGP1, MMP11, SCRG1, TCF4, S100A8, CILP, ASPN, FABP7, PLAAT3, SLN, GUSBP3,
LRRC15, GAS1, GOLGA8A, CDC20, MT1G, TYMS, COL10A1, ACSL1, SPOCK1, MYBPC1, MT1F, MX1, AEBP1, ENPP1, GPI, TGFBI, MT1M, KRT5, RGS16, COL6A1, CST3, CCNF, CYFIP2, FADS3, ATP6V0E2,
PCOLCE2, HSPA1A, KRT23, DKK1, DNAJA3, AMDHD2, RHOB, ADIPOQ, AMIGO2, MT1HL1, ACD, THBS4, G0S2, LYVE1, PDE4DIP, ZBTB16, RB1, SLC39A14, ZBTB18, EEF1A2, MYL2, MTCL1, RRM2, BEX4, PDLIM5,
TSPYL5, TPD52L1, MAGED1, PRDX2, GARS1, C3, ALCAM, TMSB15A, CD9, PXDN, ACTN1, ZNF721, NPIPB3, KRT17, QDPR, ZW10, CENPU, IGFBP5, BICC1, FBLN2, DHCR7, COL4A2, GPX1, ALOX5, XYLT1,
UBA1, CDK2AP1, SELENOP, ZNF652, MMD, ZNF160, OLFML2B, ACKR1, SFRP4, PCLAF, SLC38A2, BUD23, ZNF544, VCAM1, DPT, CYB5R3, CRISP3, GUCY1A1, IGLL1, SPON2, SPINT2, HLA-A, ABAT, AKAP7, TLE1,
CARMIL1, RAPSN, SOD2, ADRM1, STATH, ATP8B1, P4HTM, FHL1, UGT2B28, UROD, MFAP3L, ANKRD10, HBD, MB, SYCP2, MMP9, TPD52L2, ZNF302, ADARB1, NELFCD, ACTA1, TRIM29, RCAN1, ATP5F1E, KMO,
CRISPLD2, DSP, COX7A1, METRN, NOX4, IL18, ADAM12, KLK5, CCNG2, UAP1, B4GALT5, COL6A2, PKD1, WASF1, WDR1, ELN, NDUFC1, FPR1, CHI3L2, HSPB7, PLIN1, KLHL24, PDP1, RASSF2, DLK1,
HBB, ACTN2, ALDH4A1, PRR11, CEL, F13A1, NKX2-2, SV2B, CTSF, PROM1, VPREB3, EREG, EPYC, EHHADH, RYR1, TAP1, IL6R, OAT, PDGFRL, CYTL1, PXDC1, TMEM131L, SYT1, IGFBP2, CKM,
ISG15, PPP1R1A, TMBIM4, SPHK1, MT1H, LDLRAD4, RSAD2, CTSK, GRN, PSAP, IL6, CP, SPP1, MSX1, UCP2, CASP2, PLEKHM1, SLC1A1, HEBP2, CASP4, GLDC, PRKCZ, EFHD1, DMAC2L, GARRE1

Decreased expression (249):
RPS4Y1, CHP1, TSPAN8, CDCA4, SST, HPGD, TBX2, STAP2, MEIS2, SATB2, TCIM, ADGRL2, MATN2, SLC4A4, FZD5, CEACAM7, ZNF589, ID1, KDM5D, LRP4, MMP12, SERPINB9, TCF21, NFKBIE, SPINK5,
CCL5, CTSH, AGR2, FOXF1, MDFIC, WFDC1, GPX2, ADAMDEC1, MTMR11, ACKR3, PITPNC1, DHRS9, LGALS13, ABCG2, CEACAM5, AHCYL2, ADAM28, PHLDA2, TICAM1, MECOM, WEE1, PIR, FERMT1, TOX, BMP2,
LCP1, XPO7, PTPRN2, MUC4, FHOD3, SFTPB, AHNAK, SCNN1A, CTSC, SMAD6, CLIC5, TMC5, TMEM35A, HOPX, SFTPA2, SLC6A14, TLCD3A, PGAP1, PER2, SNAP25, CYP4B1, CD3D, PACSIN3, HSPB8, PPP1R13B,
PYCARD, CNTN1, IFITM1, MLPH, RNF128, FCGBP, SPON1, KLK11, SRC, OLFML2A, IVNS1ABP, SELENBP1, DDX11, HNRNPH1, CRABP2, SPRY2, NEBL, FLRT3, DHRS3, AHNAK2, EIF1AY, PLS1, CEACAM1, WNT5A, RGS10,
SERPINB1, SLC5A1, PTCH1, NKX2-1, EDNRB, IL2RB, PER3, GPC4, NFE2L3, ETS2, GPA33, PBX3, UFM1, IGF2BP3, BMPR1A, STXBP1, ATP5MJ, GCNT3, RIMBP2, MALL, AOC1, KLF10, GJA1, AZIN1, UGT2B17,
PLAT, AMZ2, PSMD10, AKR1B10, RGS1, PCGF2, KCTD14, ASCL1, PRKCA, MOXD1, MPZL2, ARL14, ATP10B, PDE4D, BCAS3, JPT1, PLPP3, PAK1, CD8A, OLFM1, ZBTB1, BHLHE41, SUCLG2, LTA4H, CALML4,
CCSER2, TMEM176B, CDC42EP3, MYH11, CLCA4, TYMP, CETN2, LGALS4, ID3, ANOS1, OLFM4, BDNF, RAB25, RNF138, CPS1, EFNA5, MUC13, ERLIN2, ENPP2, ZNF185, NVL, PAMR1, ARL4A, WWTR1, NCAM1,
HSD11B2, FABP1, MS4A12, NHERF1, H2BC9, SUPT3H, PDK1, FBP1, SPINK1, TUBA4A, RHOBTB3, RAB23, WLS, LCP2, ELF3, ESRP1, KCNJ15, HIPK1, CCL20, LPXN, PEX2, CD177, PTPRZ1, SCGB1A1, NAV2,
ABHD4, CHP2, POLR3G, ALPL, NCK1, CDHR1, SPAG16, ZMYND11, DHDDS, SERPINB3, IL2RG, ITK, SERPINB4, SOSTDC1, AVPI1, TBXA2R, REG1A, EFEMP2, DPYD, DCTN4, WNT5B, FZD10, AQP8, SPATS2L, DEFB4A,
NUDT4, NELL2, BMP5, COL21A1, ROBO1, ZG16, MYOF, METTL9, ADH1C, CYP2C18, PCP4, CLDN10, PIGR, NR2F1, EXOC5, EMC2, CA12, LEFTY1, ZNF204P, HEY1, SEMA6A, PJA2, TGM2, GULP1
